Organism: Homo sapiens
Source: Harmonizome dataset Tahoe Therapeutics Tahoe 100M Perturbation Atlas
Set type: drug perturbation
Association: gene-drug perturbation associations by differential expression of gene following drug perturbation
Measurement: gene expression by RNA-seq

Increased expression (100):
- IGF2 (insulin like growth factor 2)
- AKAP12 (A-kinase anchoring protein 12)
- SOS1 (SOS Ras/Rac guanine nucleotide exchange factor 1)
- LGR5 (leucine rich repeat containing G protein-coupled receptor 5)
- TRIO (trio Rho guanine nucleotide exchange factor)
- CDH10 (cadherin 10)
- FNDC3B (fibronectin type III domain containing 3B)
- APP (amyloid beta precursor protein)
- ADGRB3 (adhesion G protein-coupled receptor B3)
- MAP1B (microtubule associated protein 1B)
- IGFBP5 (insulin like growth factor binding protein 5)
- SLITRK6 (SLIT and NTRK like family member 6)
- IGF1R (insulin like growth factor 1 receptor)
- REV3L (REV3 like, DNA directed polymerase zeta catalytic subunit)
- VEGFA (vascular endothelial growth factor A)
- AKAP13 (A-kinase anchoring protein 13)
- KLHL13 (kelch like family member 13)
- PTPRK (protein tyrosine phosphatase receptor type K)
- LIMCH1 (LIM and calponin homology domains 1)
- NDRG1 (N-myc downstream regulated 1)
- RUNX1 (RUNX family transcription factor 1)
- MACF1 (microtubule actin crosslinking factor 1)
- SCN9A (sodium voltage-gated channel alpha subunit 9)
- DDX1 (DEAD-box helicase 1)
- MEIS2 (Meis homeobox 2)
- PHF21A (PHD finger protein 21A)
- PLEKHA5 (pleckstrin homology domain containing A5)
- SLC6A6 (solute carrier family 6 member 6)
- LRFN5 (leucine rich repeat and fibronectin type III domain containing 5)
- LINGO2 (leucine rich repeat and Ig domain containing 2)
- MYCN (MYCN proto-oncogene, bHLH transcription factor)
- IGF2BP2 (insulin like growth factor 2 mRNA binding protein 2)
- PCDH7 (protocadherin 7)
- DNMBP (dynamin binding protein)
- PDE4D (phosphodiesterase 4D)
- DYNC2H1 (dynein cytoplasmic 2 heavy chain 1)
- GULP1 (GULP PTB domain containing engulfment adaptor 1)
- CD36 (CD36 molecule (CD36 blood group))
- ANO6 (anoctamin 6)
- FLT1 (fms related receptor tyrosine kinase 1)
- RPL23 (ribosomal protein L23)
- ZNF521 (zinc finger protein 521)
- TMF1 (TATA element modulatory factor 1)
- EGLN1 (egl-9 family hypoxia inducible factor 1)
- HSP90AB1 (heat shock protein 90 alpha family class B member 1)
- ASPH (aspartate beta-hydroxylase)
- ST6GALNAC3 (ST6 N-acetylgalactosaminide alpha-2,6-sialyltransferase 3)
- SEPTIN9 (septin 9)
- FAM13A (family with sequence similarity 13 member A)
- TOMM20 (translocase of outer mitochondrial membrane 20)
- PPFIBP1 (PPFIB scaffold protein 1)
- TXNRD1 (thioredoxin reductase 1)
- NFAT5 (nuclear factor of activated T cells 5)
- EFNA5 (ephrin A5)
- QKI (QKI, KH domain containing RNA binding)
- RPS3 (ribosomal protein S3)
- MAN1A1 (mannosidase alpha class 1A member 1)
- DPH6 (diphthamine biosynthesis 6)
- ESYT2 (extended synaptotagmin 2)
- GOLGB1 (golgin B1)
- NSUN6 (NOP2/Sun RNA methyltransferase 6)
- CACNA2D1 (calcium voltage-gated channel auxiliary subunit alpha2delta 1)
- ATRNL1 (attractin like 1)
- TBC1D19 (TBC1 domain family member 19)
- RBPJ (recombination signal binding protein for immunoglobulin kappa J region)
- PTPRG (protein tyrosine phosphatase receptor type G)
- PLAT (plasminogen activator, tissue type)
- RPL36 (ribosomal protein L36)
- ITGA2 (integrin subunit alpha 2)
- TCF7L2 (transcription factor 7 like 2)
- RPL34 (ribosomal protein L34)
- EEF1A1 (eukaryotic translation elongation factor 1 alpha 1)
- CTBP2 (C-terminal binding protein 2)
- POU2F1 (POU class 2 homeobox 1)
- KDM5B (lysine demethylase 5B)
- ANKRD36 (ankyrin repeat domain 36)
- LGALS3BP (galectin 3 binding protein)
- GPC5 (glypican 5)
- HIPK2 (homeodomain interacting protein kinase 2)
- SMURF1 (SMAD specific E3 ubiquitin protein ligase 1)
- AGAP1 (ArfGAP with GTPase domain, ankyrin repeat and PH domain 1)
- TBC1D4 (TBC1 domain family member 4)
- TBC1D8 (TBC1 domain family member 8)
- NFE2L1 (NFE2 like bZIP transcription factor 1)
- HMGA1 (high mobility group AT-hook 1)
- PRPF40A (pre-mRNA processing factor 40A)
- GPHN (gephyrin)
- SYT1 (synaptotagmin 1)
- FXR1 (FMR1 autosomal homolog 1)
- NEK1 (NIMA related kinase 1)
- SMG7 (SMG7 nonsense mediated mRNA decay factor)
- C14orf132 (chromosome 14 open reading frame 132)
- EMC10 (ER membrane protein complex subunit 10)
- ANGPT1 (angiopoietin 1)
- GPRC5A (G protein-coupled receptor class C group 5 member A)
- MMAB (metabolism of cobalamin associated B)
- EEF2 (eukaryotic translation elongation factor 2)
- GRK5 (G protein-coupled receptor kinase 5)
- TDRD3 (tudor domain containing 3)
- PTPN14 (protein tyrosine phosphatase non-receptor type 14)

Decreased expression (100):
VCL, NRG1, LSAMP, GAPDH, EXT1, CEMIP, TPM1, TOP2A, TPT1, COL1A1, STK38L, HSP90AA1, ACTG1, EGR1, CENPF, FMN1, FNDC3A, TLE4, HNRNPH1, RPL38, RBMS3, IGFBP3, FRMD4A, THSD4, TPM4,
HSP90B1, TIMP3, CUX1, RAB7A, FNBP4, ZSWIM6, CCDC47, DDX5, MBD5, NFKBIZ, PCDH9, CADM1, ANKS1A, SMARCE1, NALF1, ZMYM2, P4HA1, MED13, STAT3, SEM1, TRIB2, PEAK1, ASPM, ADAR, NRIP1,
ANKRD50, DLC1, RNF213, RPS23, IER3, PTPRM, ASL, KDM4C, RGS5, SMC5, FERMT2, LRP1B, JPT1, KIF5B, MBNL1, RAP1B, ACTR3, KPNB1, HNRNPA2B1, BAZ2B, CDK19, ARF4, SCLT1, SQSTM1, CREB1,
TRMT11, STAT1, RPL13A, ZNF33B, CAMKMT, ATE1, SP100, PPP1R13B, SERPINE1, CNTN4, SPAG9, ASH1L, RAD51B, RCOR3, RAB21, SEC24D, GREB1, CUL3, KCNMA1, MT2A, SDCBP, DNM1L, S100A9, CDK14, GREM2

Gene list: Larotrectinib_CHP-212
Larotrectinib perturbation in CHP-212 cell line (Tahoe Therapeutics)
